# SMARCAL1

Organism: Homo sapiens
Source: CM4AI KOLF21J CRISPRi Gene Perturbation Atlas, Harmonizome

Up-regulated genes (245):
HORMAD2, FAM135B, KLC4, TMC8, SCGB1A1, KCNA5, PCDHGA3, TMEM132C, ALPK2, SCNN1D, C1orf87, SH2D1A, DEFB134, ALOX5, BAHCC1, TGM1, VGLL2, GRB2, MIOX, PRDM6, GOLGA8K, GABRR1, CCDC27, LCN9, CASP4,
LY96, OR2AT4, DDX4, WNT8B, FCGR2A, HTR3E, GLYATL1B, PAG1, ACSL5, MAMSTR, TMPRSS4, KIF13B, GTPBP10, CFAP299, TBC1D2B, RAB7B, SLC36A3, SAMD11, GPR26, C22orf31, CASP5, SMIM38, AGER, ASB12, OTOP3,
FAM124A, PTGDR2, FATE1, ALX4, BEAN1, OR52A1, FABP1, C22orf42, MYO7A, DEPP1, IL6, TTC16, NCKAP1L, HEATR6, PDCD1LG2, C3orf22, NIBAN3, IGFBP7, VNN2, RSPH10B2, CDH10, COL17A1, GLYATL3, PGA5, GSC,
ADGRA1, FFAR4, GH1, MSX2, CBY2, TM4SF1, ACVRL1, SMIM28, OPN3, PAX8, PNLIPRP3, TMEM236, COX7B2, FMO1, DMRT1, PCDHGA2, TGM7, BMP8B, NXPH1, C10orf88, KRT27, ZPLD1, SPHKAP, ZNF616, CACNG3,
CSPG5, TNFRSF19, B3GNT6, GPR55, CPA5, AARD, C5orf22, AGAP1, MPL, RBIS, ZAR1, TFAP2A, STRC, CLNK, APOBEC4, FAM209A, CLSPN, FBXL8, SSTR1, FOXO6, TMEM121, KCNN4, STAB1, SH3BGRL, NAA11,
CSHL1, PCDHA8, ALAS2, ADAM18, CHIA, THEMIS, PCCA, HNF1A, PTPRH, HRCT1, ARHGAP20, PTGDR, PPP1R3A, SPI1, DES, KIF2A, CCER1, TSPAN16, RBM43, LGI1, NAPSA, ATP13A4, SCN10A, GRIN3B, MYL10,
ART1, SIX1, DEFB109B, TTC22, FBXO40, NOD2, NT5C1B, PABPC4L, TTC29, RGS21, KCNJ10, MPP1, MT1A, F7, ARL5C, GPT, STYXL2, SH3TC1, TBX5, SRL, FN1, AWAT1, PTPN7, OR4M2, H1-6,
PLAC9, GRK1, GREM1, TMEM191B, C1QTNF9B, DUOX1, CCDC170, NWD2, SECTM1, IGFL3, SP100, UTS2, CFAP47, KLHL33, ALDH8A1, PLEKHB1, FUT8, FAM177B, CD6, PTPN22, ITGB1, LAYN, GPX5, OTOP1, EFCAB9,
ASIC3, SEPTIN12, RNF17, DDX60L, VIT, DUSP10, TMC2, KCNA2, OR56A4, KCNH3, TMEM52B, SPINK14, DEAF1, F2, AMBP, CPNE1, MAGIX, TCERG1L, GSC2, SOST, MT1M, TNFRSF13B, CPNE9, MYT1L, ANXA10,
PPIP5K2, DDX56, RNF112, SETX, MST1R, GALNT5, SLC31A2, CIITA, CD53, TPPP3, OAZ2, CAPN9, CHIT1, FOXD4L5, POU4F1, ACOT12, ADAMTS14, EIPR1, P2RY8, ABHD13
